# Salicylamide-1300 mg/kg in CMC-Rat-Liver-3d

Organism: Rattus norvegicus
Source: Enrichr library DrugMatrix
Set type: genes differentially expressed in rat or human cells and tissues after a compound
Resource: https://ntp.niehs.nih.gov/drugmatrix/

Up-regulated or higher (304):
A2m, Abcb11, Abcb6, Abcc2, Acaa1b, Acaa2, Acaca, Acadm, Acadvl, Acsl3, Acsl4, Adi1, Adtrp, Afg3l2, Auh, Akr1c14, Akr1d1, Akr7a3, Alas1, Anpep, Ap2m1, Apoa1, Apoa2, Apoa5, Apoc1,
Arf4, Arf5, Arl8b, Asgr2, Tat, Atp1b1, Atp5mc1, Atp6v1f, Azgp1, Babam2, Bcap31, Bri3, Bsg, C1qa, C1qbp, C5h1orf210, Ca3, Calm2, Canx, Cars1, Cavin3, Ccl6, Cd63, Cdkn1a, Ceacam1,
CES5, Cfap20, Cfl1, Cidea, Cks1b, Cldn3, Clk4, Cltc, Cmpk1, Cnppd1, Col18a1, Comt, Cops4, Cpt1a, Crot, Csad, Cstb, Cth, Ctsl, Cxcl1, Cyb5a, Cycs, Cyp2c22, Cyp2c6, Cyp3a18,
Cyp3a23-3a1, Cyp51, Cyp7a1, Ddc, Decr1, Dennd5a, Diaph1, Dnaja2, Dsp, Dusp11, Dusp7, Dynll2, Ebpl, Eef2, Ehhadh, Eif2s1, Eif4a1, Eif4ebp1, Eif5, Emc3, Enc1, Ephx1, Ephx2, Etf1, Fads1,
Fads2, Fgf9, Fmo3, Fmo5, Ftcd, G3bp2, Gamt, Gars1, Gck, Gclm, Gdi2, Glul, Glyatl2, Grpel1, Gsta2, Gstm1, Gstt1, Gstt3, Haao, Hadh, Hadhb, Herpud1, Hmga2, Hmgcr, Hmgcs1,
Hnrnpk, Hoga1, Hprt1, Hsd17b2, HSD3B, Hsd3b7, Hypk, Idi1, Ifrd1, Il6r, Immt, Irak1, Isyna1, Itih4, Ivns1abp, Junb, Khk, Lamtor2, Ldha, Ldhal1, Lhpp, Lurap1l, Macroh2a1, Mbl1, Mdh2,
Mfsd2a, Mif, Mrpl16, Mrpl32, Mrps23, Mrps33, Mtarc1, Mtss1, Mxd4, Myadm, Myh9, Myo1b, Naxd, Ndufa5, Ndufb11, Nedd4l, Nedd8, Ninj1, Nipsnap1, Nipsnap3a, Nlgn2, Nme2, Npm1, Nqo1, Nr1i2,
Nudt4, Nupr1, Orm1, P4hb, Pah, Pbld1, Pck1, Pdlim1, Pebp1, Pemt, Pfdn1, Pgam1, Pgcka1, Pgrmc1, Pigr, Pkdcc, Pkp2, Plekhf1, Plin3, Polg2, Pon1, Ppcs, Ppp1cb, Ppp2ca, Prdx1,
Psma4, Psma6, Psmb7, Psmb9, Psmc2, Psmc4, Psme1, Psme2, Pttg1ip, Pxmp4, Rab5if, Rapgef5, Rbbp7, Rbis, Rbp1, Rdh11, Rdh16, Reep6, Retreg1, RGD1561181, RGD1563521, RGD1564906, RGD1565157, Rnasek, Rnf128,
Rnf139, Rpl10, Rpl10a, Rpl12, Rpl39, Rps10, Rps11, Rps15, Rps17, Rps19, Rps3a, Rps6, Rpsa, Sar1b, Sc5d, Scarb1, Scp2, Sdcbp, Sds, Sec11a, Sec23b, Selenof, Sephs2, Serp1, Serpina10,
Serpina3n, Sertad1, Slc22a1, Slc25a25, Slc25a33, Slc2a2, Slc38a2, Slc3a2, Slc40a1, Slc6a13, Snx5, Spp2, Src, Srsf11, Srxn1, Ssr2, Ssr3, Stard10, Stat3, Stbd1, Stradb, Sult1e1, Tagln2, Tarbp2, Timm10,
Timm13, Tm4sf4, Tmed2, Tmed9, Tmem14c, Tnfrsf12a, Tob2, Tsku, Tst, Txn1, Uba2, Ube2b, Ube2g2, Ubl3, Ugdh, UGT1A6, Ugt2b15, Uqcrc2, Uqcrh, Use1, Vdac2, Vmp1, Vps25, Wbp2, Yipf1,
Ywhah, Zfp189, Zfp354a, Zfp36

Down-regulated or lower (296):
Aadat, Abcc6, Acox2, Acsl1, Adh1c, Adhfe1, Adipor2, Agpat2, Ahcy, Akr1a1, Alb, Aldh3a2, Amacr, Amfr, Anapc2, Ang, Ankrd46, Aox1, Apcs, Apoe, Arap1, Arg1, Asgr1, Atp5f1a, Atp5mc2,
Atp5mc3, Baat, Banf1, Bckdhb, Bkgd, Btbd1, C13h1orf115, C1h19orf12, C3, C4bpb, C9, Capn15, Carhsp1, Cbs, Ccdc126, Cd302, Ces1c, Ces1e, Cfi, Chpt1, Cideb, Cisd3, Coa5, Cops9, Copz1,
Cox5a, Cox7a2l, Cp, Cpb2, Creg1, Csrp1, Ctdsp1, Cxcl12, Cxxc5, Cyp1a2, Cyp2a2, Cyp2c11, Cyp2e1, Cyp4f6, Dapk1, Dars1, Dcxr, Dexi, Dgat2, Dhrs1, Dhrs3, Dmgdh, Dpyd, Dynlt3, Echs1,
Eci3, Eef1b2, Eef1g, Eif4g2, Etfb, F10, Faap24, Fabp1, Fahd1, Fam120a, Fasn, Fbp1, Fcgrt, Fetub, Fgb, Fmo1, Fth1, Furin, G0s2, G6pc1, Gabarap, Gbe1, Gc, Gckr, Ghdc,
Gjb1, Gk, Glod5, Gls2, Gne, Gnmt, Gnpnat1, Grhpr, Gsta3, Gucy1b2, Guk1, Hacl1, Hal, Hao2, Helz2, Hibadh, Hikeshi, Hp, Hrg, Hsd17b10, Hsd17b6, Hspa5, Hspa8, Ibsp, Icam1,
Id2, Igfbp3, Il33, Inmt, Insig2, Ip6k1, Isca2, Itih3, Kank1, Kcna2, Kdelr1, Kdelr2, Pnp, Kmo, Kynu, Lamtor1, Lamtor4, Lcat, Lipc, Lman1, LOC120101643, LOC120102456, LOC685548, Lrp1, Lypla1,
Mag, Mal2, Manf, Map2k5, Mavs, Mcee, Mgat3, Mgst1, Micos10, Mrpl15, Mrpl18, Mrps16, Msmo1, Msrb1, Mst1, Mtarc2, Napa, Ndufa3, Ndufaf8, Ndufb7, Ndufb8, Ndufs7, Nfe2l2, Nit1, Nit2,
Nop10, Npc2, Nr1h3, Nr1h4, Nrep, Nsdhl, Nudt16, Oaf, Orai1, Osgin1, Ostf1, Otc, Pabir1, Papss2, Pccb, Pdia4, Pdia5, Pecr, Pgap6, Pgk1, Phlda3, Pklr, Plaat3, Plg, Pmpca,
Pnrc1, Pc, Pon2, Popdc2, Ppa1, Ppdpf, Ppif, Ppp1r3c, Prkd3, Prodh1, Prodh2, Prph, Psmb4, Psmg1, Pxmp2, Rarres2, Rcbtb2, Rdh7, RGD1309362, Rhot1, Rida, Rnase4, Rnf10, Rpl23, Rpl32,
Rpl35a, Rpl6, Rps20, RT1-Da, Sdc2, Sdhb, Sdhd, Selenbp1, Selenop, Serpina11, Serpina3c, Serpina3m, Serpind1, Serping1, Sert1, Slc10a1, Slc19a2, Slc25a30, Slc34a2, Slc66a2, Slco2b1, Slpi, Smad5, Smim14, Smpd1,
Snrnp25, Sparc, Spc24, Sptbn1, Sqor, Srd5a1, Ssna1, St3gal6, Stac3, Stat2, Sult1a1, Sult2a1, Sumo3, Tacr1, Tbca, Tcp1, Timm8a1, Tmbim6, Tmed7, Tmem150a, Tmem176a, Tmem183a, Tmem205, Tmem223, Tmpo,
Tpcn1, Tpt1, Tram1, Trap1, Tsc22d1, Tsen34, Tspan31, Ttn, Tubb4b, Txnip, Ube2g1, Urah, Vkorc1, Vps29, Vps51, Vtn, Xpo7, Zfand6, Zfp36l1, Zfyve21, Znrf1
